BRD-K69932463_AZD-8055_MCF10A_24_h_3.33_um
Homo sapiens, Harmonizome dataset LINCS L1000 CMAP Signatures of Differentially Expressed Genes for Small Molecules

Set type: small molecule perturbation
Association: gene-small molecule associations by differential expression of gene following small molecule perturbation
Measurement: gene expression by L1000 assay

Increased expression (141):
- MAFF (MAF bZIP transcription factor F)
- SAT1 (spermidine/spermine N1-acetyltransferase 1)
- MGAT4B (alpha-1,3-mannosyl-glycoprotein 4-beta-N-acetylglucosaminyltransferase B)
- IRS1 (insulin receptor substrate 1)
- PGLS (6-phosphogluconolactonase)
- ITGAV (integrin subunit alpha V)
- ATP9A (ATPase phospholipid transporting 9A)
- NMNAT2 (nicotinamide nucleotide adenylyltransferase 2)
- ITPR3 (inositol 1,4,5-trisphosphate receptor type 3)
- PTK2B (protein tyrosine kinase 2 beta)
- AHNAK (AHNAK nucleoprotein)
- CDKN1B (cyclin dependent kinase inhibitor 1B)
- CD55 (CD55 molecule (Cromer blood group))
- ALCAM (activated leukocyte cell adhesion molecule)
- FBLN1 (fibulin 1)
- MET (MET proto-oncogene, receptor tyrosine kinase)
- NT5E (5'-nucleotidase ecto)
- LAMC2 (laminin subunit gamma 2)
- TNIP1 (TNFAIP3 interacting protein 1)
- OPTN (optineurin)
- EMP1 (epithelial membrane protein 1)
- POLD4 (DNA polymerase delta 4, accessory subunit)
- ABLIM3 (actin binding LIM protein family member 3)
- PDGFRA (platelet derived growth factor receptor alpha)
- CDK5RAP3 (CDK5 regulatory subunit associated protein 3)
- GAS6 (growth arrest specific 6)
- JAG1 (jagged canonical Notch ligand 1)
- HMGA2 (high mobility group AT-hook 2)
- CBLB (Cbl proto-oncogene B)
- KCNN4 (potassium calcium-activated channel subfamily N member 4)
- GPX3 (glutathione peroxidase 3)
- ENO2 (enolase 2)
- EPS8 (EGFR pathway substrate 8, signaling adaptor)
- TXNIP (thioredoxin interacting protein)
- SOS2 (SOS Ras/Rho guanine nucleotide exchange factor 2)
- VCAN (versican)
- LRP1 (LDL receptor related protein 1)
- MTMR11 (myotubularin related protein 11)
- CAPN1 (calpain 1)
- F13A1 (coagulation factor XIII A chain)
- PLPP3 (phospholipid phosphatase 3)
- CCNG2 (cyclin G2)
- NCF2 (neutrophil cytosolic factor 2)
- LIMS1 (LIM zinc finger domain containing 1)
- ITGB4 (integrin subunit beta 4)
- DCN (decorin)
- GDI1 (GDP dissociation inhibitor 1)
- SLC25A24 (solute carrier family 25 member 24)
- COL6A1 (collagen type VI alpha 1 chain)
- FHL1 (four and a half LIM domains 1)
- ANXA4 (annexin A4)
- TNS3 (tensin 3)
- ADAM28 (ADAM metallopeptidase domain 28)
- IGFBP3 (insulin like growth factor binding protein 3)
- SOX4 (SRY-box transcription factor 4)
- NDRG1 (N-myc downstream regulated 1)
- CTSK (cathepsin K)
- PPL (periplakin)
- VAT1 (vesicle amine transport 1)
- ZFP36L2 (ZFP36 like 2 zinc finger CCCH-type)
- CRIP1 (cysteine rich protein 1)
- BNIP3L (BCL2 interacting protein 3 like)
- AHNAK2 (AHNAK nucleoprotein 2)
- FEZ1 (fasciculation and elongation protein zeta 1)
- WDR13 (WD repeat domain 13)
- TPP1 (tripeptidyl peptidase 1)
- FAXDC2 (fatty acid hydroxylase domain containing 2)
- CD9 (CD9 molecule)
- ITGBL1 (integrin subunit beta like 1)
- LOXL1 (lysyl oxidase like 1)
- SRPX (sushi repeat containing protein X-linked)
- PLXNB2 (plexin B2)
- AMOTL2 (angiomotin like 2)
- TSC22D3 (TSC22 domain family member 3)
- TFPI (tissue factor pathway inhibitor)
- LGALS3 (galectin 3)
- IDS (iduronate 2-sulfatase)
- DARS1 (aspartyl-tRNA synthetase 1)
- LTBP1 (latent transforming growth factor beta binding protein 1)
- GFPT2 (glutamine--fructose-6-phosphate transaminase 2)
- SEMA3C (semaphorin 3C)
- IL1R1 (interleukin 1 receptor type 1)
- ITGB5 (integrin subunit beta 5)
- CFD (complement factor D)
- HBP1 (HMG-box transcription factor 1)
- DNAJB2 (DnaJ heat shock protein family (Hsp40) member B2)
- ADIRF (adipogenesis regulatory factor)
- SFXN3 (sideroflexin 3)
- SYNE3 (spectrin repeat containing nuclear envelope family member 3)
- ANXA5 (annexin A5)
- SOD2 (superoxide dismutase 2)
- ABCA1 (ATP binding cassette subfamily A member 1)
- 1060P11.3
- ABCC3 (ATP binding cassette subfamily C member 3)
- VSIG4 (V-set and immunoglobulin domain containing 4)
- MTSS1 (MTSS I-BAR domain containing 1)
- MT1F (metallothionein 1F)
- KDM5B (lysine demethylase 5B)
- CAMLG (calcium modulating ligand)
- G0S2 (G0/G1 switch 2)
- CDK19 (cyclin dependent kinase 19)
- FADS3 (fatty acid desaturase 3)
- CIRBP (cold inducible RNA binding protein)
- MGLL (monoglyceride lipase)
- PAPSS2 (3'-phosphoadenosine 5'-phosphosulfate synthase 2)
- RRAS (RAS related)
- SERPINE1 (serpin family E member 1)
- LEPR (leptin receptor)
- APOD (apolipoprotein D)
- LDOC1 (LDOC1 regulator of NFKB signaling)
- IGBP1 (immunoglobulin binding protein 1)
- ALDOC (aldolase, fructose-bisphosphate C)
- LTBP3 (latent transforming growth factor beta binding protein 3)
- MUC1 (mucin 1, cell surface associated)
- TIMP2 (TIMP metallopeptidase inhibitor 2)
- EGFR (epidermal growth factor receptor)
- TM4SF1 (transmembrane 4 L six family member 1)
- BASP1 (brain abundant membrane attached signal protein 1)
- GPX4 (glutathione peroxidase 4)
- PHF20 (PHD finger protein 20)
- RBKS (ribokinase)
- TIMP3 (TIMP metallopeptidase inhibitor 3)
- NEAT1 (nuclear paraspeckle assembly transcript 1)
- SERPINA3 (serpin family A member 3)
- SULF1 (sulfatase 1)
- ADH1B (alcohol dehydrogenase 1B (class I), beta polypeptide)
- DDAH2 (DDAH family member 2, ADMA-independent)
- VNN1 (vanin 1)
- ITGA3 (integrin subunit alpha 3)
- GSN (gelsolin)
- PLCB1 (phospholipase C beta 1)
- CFB (complement factor B)
- ERBB2 (erb-b2 receptor tyrosine kinase 2)
- SQSTM1 (sequestosome 1)
- FABP4 (fatty acid binding protein 4)
- FZD7 (frizzled class receptor 7)
- IRS2 (insulin receptor substrate 2)
- DEPP1 (DEPP autophagy regulator 1)
- DIAPH2 (diaphanous related formin 2)
- GRN (granulin precursor)
- ZC2HC1A (zinc finger C2HC-type containing 1A)

Decreased expression (132):
- CDK1 (cyclin dependent kinase 1)
- DEPDC1 (DEP domain containing 1)
- CSE1L (chromosome segregation 1 like)
- LTF (lactotransferrin)
- GINS1 (GINS complex subunit 1)
- NEMP1 (nuclear envelope integral membrane protein 1)
- CDC25A (cell division cycle 25A)
- MCM6 (minichromosome maintenance complex component 6)
- MCM10 (minichromosome maintenance 10 replication initiation factor)
- PSMB9 (proteasome 20S subunit beta 9)
- PBK (PDZ binding kinase)
- PSAT1 (phosphoserine aminotransferase 1)
- TMPO (thymopoietin)
- LBR (lamin B receptor)
- MYCBP (MYC binding protein)
- GTSE1 (G2 and S-phase expressed 1)
- TYMS (thymidylate synthetase)
- UBR7 (ubiquitin protein ligase E3 component n-recognin 7)
- PLS1 (plastin 1)
- BIRC5 (baculoviral IAP repeat containing 5)
- CYCS (cytochrome c, somatic)
- RRM2 (ribonucleotide reductase regulatory subunit M2)
- LSM6 (LSM6 homolog, U6 small nuclear RNA and mRNA degradation associated)
- SHCBP1 (SHC binding and spindle associated 1)
- LSM3 (LSM3 homolog, U6 small nuclear RNA and mRNA degradation associated)
- FOXM1 (forkhead box M1)
- CKS2 (CDC28 protein kinase regulatory subunit 2)
- CXCL8 (C-X-C motif chemokine ligand 8)
- ICMT (isoprenylcysteine carboxyl methyltransferase)
- CENPU (centromere protein U)
- IMPA2 (inositol monophosphatase 2)
- VRK1 (VRK serine/threonine kinase 1)
- TESC (tescalcin)
- GINS2 (GINS complex subunit 2)
- CCNB1 (cyclin B1)
- NUSAP1 (nucleolar and spindle associated protein 1)
- MCM5 (minichromosome maintenance complex component 5)
- C1QBP (complement C1q binding protein)
- HCP5 (HLA complex P5)
- NLRP2 (NLR family pyrin domain containing 2)
- CD320 (CD320 molecule)
- TUBG1 (tubulin gamma 1)
- BRCA1 (BRCA1 DNA repair associated)
- TRIP13 (thyroid hormone receptor interactor 13)
- PCLAF (PCNA clamp associated factor)
- CSRP2 (cysteine and glycine rich protein 2)
- POLR3G (RNA polymerase III subunit G)
- MCM4 (minichromosome maintenance complex component 4)
- ASF1B (anti-silencing function 1B histone chaperone)
- ATP6V0B (ATPase H+ transporting V0 subunit b)
- SORD (sorbitol dehydrogenase)
- PFAS (phosphoribosylformylglycinamidine synthase)
- POLR3K (RNA polymerase III subunit K)
- GCH1 (GTP cyclohydrolase 1)
- GAL (galanin and GMAP prepropeptide)
- UCHL5 (ubiquitin C-terminal hydrolase L5)
- MYBL2 (MYB proto-oncogene like 2)
- PCNA (proliferating cell nuclear antigen)
- TFAM (transcription factor A, mitochondrial)
- FABP5 (fatty acid binding protein 5)
- APOBEC3B (apolipoprotein B mRNA editing enzyme catalytic subunit 3B)
- FOSL1 (FOS like 1, AP-1 transcription factor subunit)
- MALL (mal, T cell differentiation protein like)
- UBE2S (ubiquitin conjugating enzyme E2 S)
- TSPAN8 (tetraspanin 8)
- ANP32E (acidic nuclear phosphoprotein 32 family member E)
- PRIM1 (DNA primase subunit 1)
- RFC3 (replication factor C subunit 3)
- PARP2 (poly(ADP-ribose) polymerase 2)
- SCML1 (Scm polycomb group protein like 1)
- MLEC (malectin)
- ELOVL6 (ELOVL fatty acid elongase 6)
- EXO1 (exonuclease 1)
- H4C3 (H4 clustered histone 3)
- RFC4 (replication factor C subunit 4)
- CDC20 (cell division cycle 20)
- GBP1 (guanylate binding protein 1)
- NUP98 (nucleoporin 98 and 96 precursor)
- AURKA (aurora kinase A)
- CDC6 (cell division cycle 6)
- CDH2 (cadherin 2)
- LRRC59 (leucine rich repeat containing 59)
- LMNB1 (lamin B1)
- RACGAP1 (Rac GTPase activating protein 1)
- NCAPG2 (non-SMC condensin II complex subunit G2)
- MCAM (melanoma cell adhesion molecule)
- TMEM97 (transmembrane protein 97)
- KIF20A (kinesin family member 20A)
- RAD51C (RAD51 paralog C)
- TMEM38B (transmembrane protein 38B)
- DTL (denticleless E3 ubiquitin protein ligase adapter)
- PLAC8 (placenta associated 8)
- NOLC1 (nucleolar and coiled-body phosphoprotein 1)
- NUP107 (nucleoporin 107)
- DBF4 (DBF4-CDC7 kinase regulatory subunit)
- STMN1 (stathmin 1)
- RPA2 (replication protein A2)
- FEN1 (flap structure-specific endonuclease 1)
- PRPF4 (pre-mRNA splicing tri-snRNP complex factor PRPF4)
- CENPN (centromere protein N)
- POLE3 (DNA polymerase epsilon 3, accessory subunit)
- CCNF (cyclin F)
- BAG2 (BAG cochaperone 2)
- MAD2L1 (mitotic arrest deficient 2 like 1)
- CCNA2 (cyclin A2)
- PRC1 (protein regulator of cytokinesis 1)
- PLK1 (polo like kinase 1)
- NPY (neuropeptide Y)
- RRM1 (ribonucleotide reductase catalytic subunit M1)
- PNP (purine nucleoside phosphorylase)
- CEACAM1 (CEA cell adhesion molecule 1)
- MCM2 (minichromosome maintenance complex component 2)
- VDAC3 (voltage dependent anion channel 3)
- MCM7 (minichromosome maintenance complex component 7)
- CXCL1 (C-X-C motif chemokine ligand 1)
- IFI44 (interferon induced protein 44)
- PHGDH (phosphoglycerate dehydrogenase)
- RFC2 (replication factor C subunit 2)
- H2AZ1 (H2A.Z variant histone 1)
- SUV39H1 (SUV39H1 histone lysine methyltransferase)
- ZWINT (ZW10 interacting kinetochore protein)
- SKP2 (S-phase kinase associated protein 2)
- GINS3 (GINS complex subunit 3)
- CKS1B (CDC28 protein kinase regulatory subunit 1B)
- PSPH (phosphoserine phosphatase)
- SRSF3 (serine and arginine rich splicing factor 3)
- DDIT4 (DNA damage inducible transcript 4)
- MCM3 (minichromosome maintenance complex component 3)
- SUB1 (SUB1 regulator of transcription)
- EZH2 (enhancer of zeste 2 polycomb repressive complex 2 subunit)
- FGFR3 (fibroblast growth factor receptor 3)
- LIG1 (DNA ligase 1)
